Organism: Homo sapiens
Source: Harmonizome dataset CM4AI KOLF21J CRISPRi Gene Perturbation Atlas
Set type: gene perturbation
Association: gene-gene perturbation associations by differential expression of gene A following perturbation of gene B
Measurement: gene expression by RNA-seq

Increased expression (289):
COL19A1, OR2AG2, MUC5B, AIFM3, KCNJ1, PAX8, LYVE1, ARHGAP36, ASB18, GYPB, MFAP5, SHCBP1L, GPR21, EPB42, RTN4, WNT3A, HRH1, AGTR1, ZACN, HTR6, PARP3, VTN, SIGLECL1, NCMAP, ZFP57,
ATG9B, PCDHB4, PCDHB6, ARHGEF15, C11orf87, HSBP1L1, ZNF804B, XAGE3, RAMP1, TOMM22, CD180, BTBD16, BTBD19, PRSS21, AMIGO3, ACADL, CD34, IRX3, TMEM132C, BIVM, NMUR1, BSX, FSCN3, LCN15, DPPA3,
S100A3, NPIPA2, IL2RB, HSP90B1, ABO, OVCH1, OIT3, LOC105378220, ICAM5, KRABD5, SPRR2F, C9orf43, MYZAP, PROX2, UGT1A10, WDR64, PROC, HSPA5, GRAP, TBX10, GATA6, LTF, MGAM, AVPR1B, NHLH2,
LOC114841035, MAP3K4-AS1, PVALEF, CFAP299, SEPTIN12, SPACDR, KASH5, MATCAP2, CPHXL2, SEPTIN4, CCDC9B, SLC7A10, MMD2, PNPLA5, OR10AG1, CLIP4, AKR1D1, VSX2, ZBTB16, IRF4, DMP1, PTTG2, HHEX, DPF3, ZNF99,
HBA2, SYCP1, GOLGA6L4, PTP4A1, GOLGA7B, TIMD4, ARHGAP15, MON1A, RECQL4, CNTFR, NR0B1, GSC, RASAL3, INSRR, SLC45A2, MYH13, SCRT2, LTC4S, KCNC2, NT5C1B, EDN1, LCT, B4GALNT1, CHST10, SCUBE3,
EFCAB3, GSTT2B, ANKRD53, TTLL10, TCEA3, AKR7A3, ERMN, DCAF12L2, G0S2, FBXO39, TMEM74B, IL17REL, GSC2, SEL1L2, GFI1B, CYP2C18, DPRX, TEX11, ANKS4B, ENTPD3, C22orf42, HCLS1, ZFP92, P2RY13, ISL1,
IL1A, FIBIN, APBB3, ILDR2, COL9A2, TAPBPL, TMEM132D, AICDA, VSTM1, CREG2, PAGE4, CLEC4C, HUS1B, EGR3, OR3A1, ANXA1, MST1, SLC30A10, ADRA2C, SAP25, LRRN4, ATP6V0D2, LGALS2, PATE2, PPEF1,
BIN2, SLC28A1, RNF222, FAIM2, TRPM1, TTC22, ZNF835, MEIS2, AMER2, TMIGD3, CALML5, TSPAN19, TMEM81, NMBR, LDLRAD2, ART4, LMAN1L, GOLGA8M, ZNF831, NPC2, ACKR3, CDCP2, LANCL3, ANKRD37, TMEM86B,
HAVCR2, ADAM29, TCEANC, EPB41, TMEM196, SPRYD4, PDE1A, RPS18, RPL37A, RPL31, ARHGDIA, HAUS8, PDIA6, TMEM131, CWC27, RBM17, CNOT12, NKAIN1, TXNDC9, ASB2, NIBAN1, KCNQ2, MIB2, ABCA1, PLEC,
AKAP12, TIMM13, INPP4A, C11orf24, ZFYVE21, PDCD10, C11orf98, PGRMC1, BSG, IGDCC3, GTF2B, PTMA, UTP14A, ADAMTS16, JTB, VIM, THSD7B, MED31, WDR74, NBDY, PCED1A, GNB4, TPK1, PARP1, OTULIN,
ZNF853, FAAH, CPNE8, INTS3, ARHGAP18, ZNF850, SF3B5, FBLL1, ERH, UNC5C, NRG4, SPRYD7, EID2B, IFITM2, ADAM19, EXTL2, SEC11A, MYO10, TXNDC5, AEN, FBXL12, PIGG, RPL12, CRELD2, RBM45,
ZC3H3, MTFMT, GFM2, NDUFA3, ANO5, NIFK, ZMYND19, POLR3K, NUDT7, ATP8A2, TUBA1A, PMS2, NDUFS4, RPS16

Decreased expression (156):
PELO, GADD45B, FHIP2B, IL11, SYBU, HIVEP3, HYKK, ZSCAN16, VPS35L, SAXO5, TMEM114, PPP4R4, CNNM1, RGL2, MATK, NUSAP1, AASDH, NBPF3, ACAT2, SLC26A8, TMEM254, FAM151B, SMAD9, BTN3A3, TAF4B,
VANGL2, NICOL1, SDR42E1, SLC39A13, ZNF570, IFIT1, GDPD2, NUDT6, PTEN, CCSAP, CMTM3, FAM110C, SLC35E4, GPSM3, VPS18, OTUD1, ADISSP, TMEM53, TARBP2, RAB40C, TFF3, CPNE5, SYTL5, DCST2, SPN,
ANPEP, DNAAF3, SPHK1, YY2, ZNF404, SEMA3G, CA3, ITPRID1, PGAM2, KLK5, LRRC19, EPS8L1, GCSAM, ZNF750, SLC16A11, GPR68, SPINK9, NOXO1, FOXN4, CCNI2, CFAP74, NOL4L, CCDC68, KCNS1, S100Z,
BLACAT1, LINC02610, UBE2Z, ABI1, ANKRD12, BSDC1, SLC14A2, PHF6, FANCL, ZBTB8B, PIGO, DHX37, ZNF594, NSUN6, CCDC81, CCDC33, ZNF408, LRRFIP2, RNF146, DENND11, DOCK1, NDEL1, SLC2A3, ETNK2, IPO5,
PLEKHG4B, ETAA1, TMEM64, MRPL18, PLCD1, CDC42EP4, NBEAL1, AVIL, NRSN2, SLC27A2, FREM3, TANK, GOT1, CDC42, GLB1L3, PTPN12, PILRA, GTF2IRD2, ZNF583, PSMB3, ITPRIPL1, COL6A2, NOP56, ZNF346, TTC39C,
ADAM17, TADA2B, SLC13A3, ZNF214, MGAT5B, SPRY3, SENP7, MNAT1, DNAJB7, ANKRD45, MVD, PHLDB2, APRT, SECISBP2L, CHMP7, ENTREP2, CDK12, ZNF75A, GFPT1, RIF1, MYH9, BAZ2A, ZNF573, OTUB1, NPTX1,
KCNH2, ERC2, CASD1, DYNC1LI1, PCBP3, APLP1

Gene list: ALG9
ALG9, alpha-1,2-mannosyltransferase. This gene encodes an alpha-1,2-mannosyltransferase enzyme that functions in lipid-linked oligosaccharide assembly. Mutations in this gene result in congenital disorder of glycosylation type Il. Multiple transcript variants encoding different isoforms have been found for this gene. [provided by RefSeq, Dec 2008] (NCBI Entrez Gene Database, 79796)
